Organism: Homo sapiens
Source: Enrichr library LINCS L1000 Chem Pert
Set type: genes differentially expressed after treatment with a drug or compound
Resource: https://clue.io/

Up-regulated or higher (83):
- AAK1 (AP2 associated kinase 1)
- ABCF2 (ATP binding cassette subfamily F member 2)
- ACTR1A (actin related protein 1A)
- ADH5 (alcohol dehydrogenase 5 (class III), chi polypeptide)
- AGO2 (argonaute RISC catalytic component 2)
- ANO2 (anoctamin 2)
- APOA1 (apolipoprotein A1)
- AQP1 (aquaporin 1 (Colton blood group))
- ARHGAP28 (Rho GTPase activating protein 28)
- ARHGDIA (Rho GDP dissociation inhibitor alpha)
- ATP2B2 (ATPase plasma membrane Ca2+ transporting 2)
- ATP6V1C1 (ATPase H+ transporting V1 subunit C1)
- ATP9A (ATPase phospholipid transporting 9A)
- B4GALT4 (beta-1,4-galactosyltransferase 4)
- BATF (basic leucine zipper ATF-like transcription factor)
- C1QA (complement C1q A chain)
- C1QB (complement C1q B chain)
- CA12 (carbonic anhydrase 12)
- CA3 (carbonic anhydrase 3)
- CACNA1D (calcium voltage-gated channel subunit alpha1 D)
- CACYBP (calcyclin binding protein)
- CASP8 (caspase 8)
- CBFA2T2 (CBFA2/RUNX1 partner transcriptional co-repressor 2)
- CDC45 (cell division cycle 45)
- CDK2 (cyclin dependent kinase 2)
- CEP104 (centrosomal protein 104)
- CFAP45 (cilia and flagella associated protein 45)
- CHRNG (cholinergic receptor nicotinic gamma subunit)
- CIB2 (calcium and integrin binding family member 2)
- CIZ1 (CDKN1A interacting zinc finger protein 1)
- CLPX (caseinolytic mitochondrial matrix peptidase chaperone subunit X)
- CLTA (clathrin light chain A)
- CNMD (chondromodulin)
- COL1A1 (collagen type I alpha 1 chain)
- COPS7B (COP9 signalosome subunit 7B)
- COPS8 (COP9 signalosome subunit 8)
- COX7C (cytochrome c oxidase subunit 7C)
- CPNE6 (copine 6)
- CRK (CRK proto-oncogene, adaptor protein)
- CTRL (chymotrypsin like)
- CXCR4 (C-X-C motif chemokine receptor 4)
- CYLD (CYLD lysine 63 deubiquitinase)
- CYSLTR2 (cysteinyl leukotriene receptor 2)
- DAXX (death domain associated protein)
- DEXI (Dexi homolog)
- DNAJC9 (DnaJ heat shock protein family (Hsp40) member C9)
- DSG2 (desmoglein 2)
- DTNB (dystrobrevin beta)
- EP400 (E1A binding protein p400)
- GFAP (glial fibrillary acidic protein)
- GNB1L (G protein subunit beta 1 like)
- GNL2 (G protein nucleolar 2)
- HAS1 (hyaluronan synthase 1)
- HMBS (hydroxymethylbilane synthase)
- IFFO1 (intermediate filament family orphan 1)
- IFNA2 (interferon alpha 2)
- IL13RA1 (interleukin 13 receptor subunit alpha 1)
- IL1R2 (interleukin 1 receptor type 2)
- KAT8 (lysine acetyltransferase 8)
- KCNJ12 (potassium inwardly rectifying channel subfamily J member 12)
- KIAA0753 (KIAA0753)
- LMO4 (LIM domain only 4)
- MOG (myelin oligodendrocyte glycoprotein)
- NAXD (NAD(P)HX dehydratase)
- NCOA3 (nuclear receptor coactivator 3)
- NOTCH1 (notch receptor 1)
- NPRL3 (NPR3 like, GATOR1 complex subunit)
- NR0B1 (nuclear receptor subfamily 0 group B member 1)
- NR0B2 (nuclear receptor subfamily 0 group B member 2)
- NR1I2 (nuclear receptor subfamily 1 group I member 2)
- NR2E3 (nuclear receptor subfamily 2 group E member 3)
- P2RY13 (purinergic receptor P2Y13)
- PCNX4 (pecanex 4)
- RPL39L (ribosomal protein L39 like)
- SOS2 (SOS Ras/Rho guanine nucleotide exchange factor 2)
- SPAG4 (sperm associated antigen 4)
- STAMBP (STAM binding protein)
- TAF6 (TATA-box binding protein associated factor 6)
- TALDO1 (transaldolase 1)
- TANC2 (tetratricopeptide repeat, ankyrin repeat and coiled-coil containing 2)
- TRIM13 (tripartite motif containing 13)
- XBP1 (X-box binding protein 1)
- ZNF395 (zinc finger protein 395)

Down-regulated or lower (79):
- CEACAM3 (CEA cell adhesion molecule 3)
- CCDC144A (coiled-coil domain containing 144A)
- NRG1 (neuregulin 1)
- ATP11B (ATPase phospholipid transporting 11B (putative))
- ARL6IP4 (ARF like GTPase 6 interacting protein 4)
- IL21R (interleukin 21 receptor)
- JAK1 (Janus kinase 1)
- PLS1 (plastin 1)
- ZNF839 (zinc finger protein 839)
- BPESC1 (blepharophimosis, epicanthus inversus and ptosis candidate 1)
- ATXN2L (ataxin 2 like)
- LIMCH1 (LIM and calponin homology domains 1)
- CD44 (CD44 molecule (IN blood group))
- GNAI2 (G protein subunit alpha i2)
- ANGPT2 (angiopoietin 2)
- PMEPA1 (prostate transmembrane protein, androgen induced 1)
- IGHM (immunoglobulin heavy constant mu)
- CD164 (CD164 molecule)
- LOC100499177
- ZNRF4 (zinc and ring finger 4)
- ZSCAN12 (zinc finger and SCAN domain containing 12)
- HDAC6 (histone deacetylase 6)
- PWP1 (PWP1 homolog, endonuclein)
- KLHL26 (kelch like family member 26)
- MBD2 (methyl-CpG binding domain protein 2)
- BBS9 (Bardet-Biedl syndrome 9)
- ATP6V0E1 (ATPase H+ transporting V0 subunit e1)
- HDC (histidine decarboxylase)
- ITGB4 (integrin subunit beta 4)
- ZSCAN16 (zinc finger and SCAN domain containing 16)
- EMC8 (ER membrane protein complex subunit 8)
- MTERF3 (mitochondrial transcription termination factor 3)
- ZNF83 (zinc finger protein 83)
- COX5A (cytochrome c oxidase subunit 5A)
- ANXA11 (annexin A11)
- PSMA7 (proteasome 20S subunit alpha 7)
- SLC7A6 (solute carrier family 7 member 6)
- HHLA1 (HHLA1 neighbor of OC90)
- IDS (iduronate 2-sulfatase)
- EZR (ezrin)
- AGER (advanced glycosylation end-product specific receptor)
- COG7 (component of oligomeric golgi complex 7)
- CDC27 (cell division cycle 27)
- TRAM2 (translocation associated membrane protein 2)
- PATZ1 (POZ/BTB and AT hook containing zinc finger 1)
- IQCC (IQ motif containing C)
- ZNF821 (zinc finger protein 821)
- SASH3 (SAM and SH3 domain containing 3)
- ENDOU (endonuclease, poly(U) specific)
- ZYX (zyxin)
- CCHCR1 (coiled-coil alpha-helical rod protein 1)
- ASB4 (ankyrin repeat and SOCS box containing 4)
- SOX11 (SRY-box transcription factor 11)
- CA4 (carbonic anhydrase 4)
- CAPG (capping actin protein, gelsolin like)
- XYLB (xylulokinase)
- DRAM1 (DNA damage regulated autophagy modulator 1)
- XPNPEP2 (X-prolyl aminopeptidase 2)
- DRP2 (dystrophin related protein 2)
- ARID1A (AT-rich interaction domain 1A)
- FBP2 (fructose-bisphosphatase 2)
- ACTL7A (actin like 7A)
- CCNA2 (cyclin A2)
- CD46 (CD46 molecule)
- CAPN1 (calpain 1)
- ADA (adenosine deaminase)
- ZZEF1 (zinc finger ZZ-type and EF-hand domain containing 1)
- DDR2 (discoidin domain receptor tyrosine kinase 2)
- CDC42EP1 (CDC42 effector protein 1)
- LHX1 (LIM homeobox 1)
- PVR (PVR cell adhesion molecule)
- GAS2 (growth arrest specific 2)
- KCNF1 (potassium voltage-gated channel modifier subfamily F member 1)
- QTGAL (queuosine-tRNA galactosyltransferase)
- RBMS1 (RNA binding motif single stranded interacting protein 1)
- EN1 (engrailed homeobox 1)
- PBX1 (PBX homeobox 1)
- ARHGAP35 (Rho GTPase activating protein 35)
- CLTB (clathrin light chain B)

Set: CPC006 PL21 6H-BRD-K31342827-12.12
